# LAMA2_Deficiency_GDS3371_595_mouse_Hind limb skeletal muscle (4-week old dy3K/dy3K animals)

Organism: Mus musculus (genes given as human orthologs)
Source: Harmonizome dataset GEO Signatures of Differentially Expressed Genes for Gene Perturbations
Set type: gene perturbation
Association: gene-gene associations by differential expression of gene A following perturbation of gene B
Measurement: gene expression by microarray

Increased expression (230):
ABRAXAS2, ACCSL, ACP7, ADAMTS6, ADCY4, AGTR2, AKAP5, ANKRD1, APBA2, APOC4, ARG1, ARHGAP36, ARMC5, ATP1B4, ATP6V0D2, B3GNT7, BNC2, BRWD3, C1QTNF3, C1QTNF7, C3AR1, CACNA1D, CACNA1G, CAND1, CAPNS1,
CAPZA3, CASP3, CAVIN3, CC2D1B, CCKAR, CCL13, CCL3L3, CD200R1, CD200R1L, CDKN1A, CDX2, CENPI, CHI3L1, CHMP4C, CLEC4D, CLEC7A, CMC4, COL4A1, CPA5, CRTC1, CSF3R, CSRNP2, CTSS, CXXC4, DENND2C,
DHRS1, DLK1, DPPA2, DPY19L2, EFNA5, EGF, EIF3F, EIF3G, EIF5A, ENKUR, EPS15L1, ERBB2, F7, FAM20A, FAM216B, FASTKD2, FBN2, FBXO15, FCER1A, FGL1, FHIP2B, FILIP1, FOXD3, FRK, FRMPD2,
GCC2, GK, GLT6D1, GNG8, GPR176, GPR35, GPR61, GPX5, HCRTR2, HEBP1, HSD17B2, HTR2B, IFNA4, IGSF6, IL18, IL21, INSC, ITGAX, ITIH3, ITIH4, ITPRIPL1, KANK1, KCNH7, KDM5B, KIF24,
KLHL10, KRT18, KRT8, LGALS3, LHX6, LMNB1, LMO4, LOC728392, LOC729800, LRBA, LRCH2, LRRN2, MAMDC4, MAPK4, MAPK8, MAST1, MCOLN1, MEIOB, MMP12, MOSPD3, MPEG1, MRPL42, MSLN, MST1R, MTFR1L,
MXD3, MYH3, MYH8, MYMK, MYRFL, NDRG1, NDST3, NHP2, NOX4, NPY2R, NR2C1, OASL, OCEL1, OLFM4, OR5P3, OTOG, OTULINL, PAK3, PCBD1, PGS1, PHF13, PIP5K1C, PIPOX, PKMYT1, PLGRKT,
PM20D2, PORCN, POSTN, PPP1R14D, PSD2, PSMB4, PTCRA, RAB20, RAB2A, RAB3IP, RAD23B, RAD54B, RANBP1, RASGRP4, RASL10A, RBM11, RFC2, ROPN1L, ROR2, RPH3AL, RRAD, RSPH9, S100A4, SCAMP3, SCAND1,
SIRPB1, SLC13A2, SLC20A2, SLC3A2, SMARCE1, SMIM5, SNX24, SOX2, SPATA21, SPRYD3, STK11IP, STK36, SURF2, SYNCRIP, TAF15, TCF3, TECRL, THRA, TIMM10, TIMP1, TMEM144, TMEM161B, TMEM202, TMEM258, TNC,
TNFSF13B, TOR1B, TPTE2, TRAM1L1, TREM2, TSNAX, TTC34, TTC39A, TULP3, TXNDC2, TXNDC9, U2SURP, UBE2R2, UBE2U, UBXN8, UNC5D, USP53, UTS2, VSIG4, VWC2, WASF3, WDR59, WDR90, WNT10A, YDJC,
ZFP82, ZHX3, ZNF778, ZNF800, ZSCAN22

Decreased expression (241):
ITGA9, ZNF449, VPS33B, AURKB, WNK4, TAAR1, MARCO, POMP, LOXL4, POLM, KRT26, NAT8B, GON4L, RARS1, SNX9, USP14, FBP1, PIRT, EVPL, TMEM74, ZSCAN26, OTOP1, TMEM87A, TRIM15, DNAH9,
NAT2, ALX1, HRH1, CRISP1, TCF23, SLC35F3, MRPS18C, CXCR3, PRSS35, CA6, CNMD, CYTH2, TINAG, RO60, KIFC1, RANBP9, ABHD16A, VWF, DSG1, KRTAP15-1, COL22A1, TBC1D21, EMX1, AMD1, GIMAP1-GIMAP5,
KRTAP1-3, NOXRED1, AFF4, SLC1A6, GCHFR, KRTAP4-9, CLCA2, VWC2L, TMEM45B, LHCGR, SLC2A12, FBXO42, RPL15, KRT86, KIF4A, MKS1, NCOR1, FGFBP1, IL1RAP, KRTAP4-8, KRT72, SMARCAL1, LRCH1, SEM1, SLC25A46,
PPFIA2, INTS9, LRGUK, ATP12A, ARL13A, PTPRA, ATG16L2, VMA22, TPD52L3, PLA2G12B, CACNA1C, DKK4, KRTAP13-2, SLCO6A1, NTS, S100A14, F2RL3, GPR84, KRT31, F8, PIR, GP5, PCSK1, FAM168A, KRT34,
KRTAP11-1, PTGER3, NAV2, MYLK4, SLC66A3, RCSD1, BTBD10, KDM6A, LEP, PLEKHM1, MATN1, KRTAP4-3, PDE6A, TCHHL1, EGFLAM, SPACA7, CEP76, ARHGAP33, GARIN3, USP26, NRL, S100A3, CCDC25, RAPGEF4, ERCC2,
TTR, APOBEC4, RIGI, PLEKHD1, NANOG, STXBP5L, TAF8, CHST12, NOL8, ACTL7A, NLRP14, ADRB2, ELMOD1, TIAL1, PRR9, LUZP2, KRT73, BRI3BP, TNN, KRTAP3-1, GDPGP1, MAGIX, SLC39A12, RARRES2, RNF133,
FAM76A, CCSER1, AQP9, CLDN16, CLCA1, UCP1, SMIM13, INTS3, NXNL1, MLST8, CD28, AHCTF1, ZMPSTE24, TTC19, ARHGAP5, SKI, SLC25A41, KRT39, LAMA2, P2RY1, LRATD1, RBM5, AMPH, TEKT1, RASA1,
PDE6B, CAPN9, AQP4, DZIP3, SYT1, ACCS, RBFA, KRT71, DENND4A, MESP2, TESK2, BMP10, MMS22L, SPMAP2, USF1, SYPL2, CARD6, TECTA, CRPPA, NWD1, GSPT1, HES2, SPINK1, KRT17, SLIT2,
VPREB1, CLDN8, PGM2, MLXIP, LOC100130301, GPRC5D, POLR1F, TTC29, PLEKHF2, VCP, ESYT1, TMEM256, ATG2B, ENTR1, KRT27, KRTAP7-1, TAFA4, PTK2, NDRG2, ASTL, VLDLR, CCT6B, SDR16C5, TOMM40, SCARB1,
TRIM67, LIPI, UBQLNL, ADGRB3, SGCE, SERPINB9, SLC22A1, ZWILCH, SMC4, KPNA6, SYCE2, CLDN23, KIF11, OR52N4, FRAT1, KRT25

Study: GDS3371
Link: http://www.ncbi.nlm.nih.gov/geo/query/acc.cgi?acc=GDS3371
